Gene list: TIMD4
Species: Homo sapiens
Database: Enrichr library LINCS L1000 CRISPR KO Consensus Sigs
Set type: genes differentially expressed after knockdown, knockout, mutation or overexpression of the named gene
Resource: https://maayanlab.cloud/sigcom-lincs/#/Download

Up-regulated or higher (246):
ADGRE1, ADGRG6, ADGRL2, AGT, AGTR1, AKT3, ALCAM, ANOS1, ANXA3, AQP1, ARHGAP17, ARHGEF12, ARMCX1, ARMCX2, ARMCX6, ATF3, ATP10A, ATP1A1, ATP8A1, ATRAID, AUTS2, BABAM2, BAZ2B, BBOX1, BCL2A1,
BEX3, BEX4, BMP7, BSPRY, CAPN3, CD200, CD36, CD40, CD59, CDC20, CDH19, CDH5, CDK5R1, CELF2, CHI3L2, CHL1, CLDN8, CLIC3, CLIC5, COBL, COCH, COG7, CPA3, CRISP3, CRYAB,
CSRP1, CTSG, CXCL12, CYBRD1, CYP27B1, DDX3Y, DEPTOR, DLK1, DNAJA3, DNAJB1, DNMT3A, DSC3, DUSP2, DZANK1, EGR3, EIF1AY, ELANE, ELF5, ENPP4, EREG, FABP4, FABP5, FABP7, FAM171A1, FBXO11,
FMO2, FOSL2, FZD1, FZD6, GABRP, GAS1, GBP1, GCH1, GIMAP4, GIMAP6, GLOD4, GNAS, GPC4, GPM6B, GPX7, GRIA2, GSDME, GUCY1A1, HACD1, HBB, HBD, HIBCH, HLA-A, HOPX, IKBKE,
IL1RN, ITM2A, ITPRID2, KDM5D, KLK5, KRCC1, KRT14, KRT15, KRT23, KRT5, KYNU, LAMP3, LAPTM4B, LDB3, LMO2, LPL, LRIG1, LRP2, LTF, LXN, LY75, MAGEA3, MAGEA6, MAGED1, MAGEH1,
MAL, MALL, MAP7, MFSD6, MIA, MLANA, MMRN1, MREG, MS4A3, MSL1, MSRB2, MT1H, MT1HL1, MYBPC1, MYH10, NAB1, NDN, NDUFS1, NEBL, NMI, NOVA1, NPR3, NPY, NPY1R, NRCAM,
NRIP3, NSG1, NTRK2, OXTR, PADI2, PARD3, PBX1, PCM1, PDE4B, PELI2, PER1, PIP, PIP4K2A, PIP5K1B, PLAC8, PLAGL1, PLCB4, PLXNC1, PMEL, POMZP3, PPIF, PPP1R15A, PRAME, PRKCQ, PROM1,
PTDSS1, PTX3, PUF60, PXDN, QDPR, QKI, RAB38, RBP1, RET, RFTN1, RGS1, RIPOR2, RNF144A, RPS4Y1, RRAGD, RUNX3, RYR1, S100A7, S100A8, S100A9, SALL2, SCGB2A2, SELL, SERPINI1, SFRP1,
SFTPD, SGK1, SLC19A2, SLC1A1, SLC43A3, SLPI, SMARCA1, SORT1, SOX10, SOX11, SPAG1, SPAG6, SPRR1B, SRPX, SVIL, SYNGR3, TAC1, TAL1, TARBP1, TCHH, TCIM, THBD, TIE1, TLE4, TMEM47,
TNC, TNFAIP3, TNFAIP6, TNFSF10, TNIK, TNNC1, TPD52L1, TREM1, TRIM44, TSPYL4, TSPYL5, TYR, TYRP1, UQCRFS1, USP9Y, VLDLR, VTCN1, ZBTB16, ZIC1, ZNF512B, ZNF750

Down-regulated or lower (246):
ABCC3, ACAN, ACSL5, ADAM9, ADIRF, AEBP1, AKAP12, AKR1C1, AKR1C2, AKR1C3, ALDH1A3, AMDHD2, ANGPTL2, ANGPTL4, ANXA2, AOC1, AP3S1, APOBEC3G, ASS1, ATP1B1, BAG2, BCAS1, BGN, BHMT2, BIK,
BLNK, BPHL, BRD2, BSG, C1R, CALD1, CAMK2N1, CARD10, CASP2, CCL13, CCNG2, CCR1, CD209, CD9, CD99, CDH11, CDKN2A, CEMIP, CENPX, CFH, CHP1, CKLF, COL16A1, COL4A2, COL6A1,
COL6A2, COMP, CP, CRLF1, CTBP2, DDAH1, DEGS1, DENND1B, DSTN, EIF1AX, EIF2S3, EIF5A, ELN, EMILIN1, ENC1, ENPP2, EPCAM, EPS8, EVI2A, EZR, F13A1, FADS3, FAP, FBLN1, FCGR2B,
FCGR2C, FERMT1, FGFR3, FST, FXYD2, GNLY, GPRC5C, GPX2, GRK2, GSE1, GSTT1, GUK1, HAMP, HAPLN1, HEPH, HILPDA, HOXA11, HOXB6, HOXC6, HSD11B2, ID1, ID2, ID3, IFI44, IFI6,
IFIT1, IGF1, IGFBP1, IGFBP5, IGFBP6, INHBA, ISG15, ISLR, ITGA6, ITGB4, ITPK1, KDM7A, KRAS, KRT19, LGALS3, LGALS4, LITAF, LPCAT1, LPIN2, LTB, MAOA, MDK, MICALL2, MMP2, MMP9,
MUC4, MUC5B, MX1, MXD4, MXRA5, MXRA7, MXRA8, MYRF, NARF, NBPF10, NDP, NDRG1, NELL2, NFATC3, NFATC4, NMU, NR0B2, NRXN2, NUTF2, NVL, OASL, OSBPL10, OSR2, PALLD, PCOLCE,
PDCD6, PDGFRB, PDIA4, PERP, PFKL, PGAM1, PHLDA2, PI4KA, PLA2G2A, PLAAT4, PLEC, PLPPR1, PLS3, PLXNA1, PLXNB2, POLG2, POLR1D, POLR2J2, PPARG, PPIC, PRDX2, PRNP, PRR5, PTCH1, PTMS,
R3HDM4, RAB20, RAB40B, RAB5C, RAMP1, RBPJ, RCBTB2, RECQL, REG1A, REX1BD, RHEB, RNASET2, S100A4, S100P, SCD, SDC2, SDHAF3, SEM1, SERINC5, SERPINA5, SERPINF1, SFRP4, SGPP1, SH3BGRL3, SHC1,
SKP2, SLC16A3, SLC25A1, SLC38A1, SLC3A1, SLC6A8, SNAI2, SNX7, SORD, SOWAHC, SPINK1, SPON2, STC1, STK39, SULT1C2, TGFBI, TGIF1, THY1, TIMM17B, TM9SF3, TMEM106C, TMEM14A, TMEM176A, TMEM176B, TOB1,
TOM1L1, TOX3, TPSAB1, TPSB2, TRIB2, TRIB3, TSPAN1, TSPAN4, TSPAN8, TUBB2A, TWF1, TXNIP, TYMP, UNC5B, UPP1, VDAC1, VDR, VEGFA, WSB1, ZDHHC6, ZNF395
